CPC006 HA1E 24H-l-sulforophane-10.0
Homo sapiens, Enrichr library LINCS L1000 Chem Pert

Set type: genes differentially expressed after treatment with a drug or compound
Resource: https://clue.io/

Up-regulated or higher (76):
- AAK1 (AP2 associated kinase 1)
- ABAT (4-aminobutyrate aminotransferase)
- ABCA1 (ATP binding cassette subfamily A member 1)
- ADM (adrenomedullin)
- ALDOB (aldolase, fructose-bisphosphate B)
- ALOX5AP (arachidonate 5-lipoxygenase activating protein)
- AMZ2 (archaelysin family metallopeptidase 2)
- ANGPTL8 (angiopoietin like 8)
- ANKRD12 (ankyrin repeat domain 12)
- APOB (apolipoprotein B)
- APOE (apolipoprotein E)
- ATP6V1F (ATPase H+ transporting V1 subunit F)
- B3GALT1 (beta-1,3-galactosyltransferase 1)
- BLCAP (BLCAP apoptosis inducing factor)
- BNC2 (basonuclin zinc finger protein 2)
- BNIP3L (BCL2 interacting protein 3 like)
- CANT1 (calcium activated nucleotidase 1)
- CARD10 (caspase recruitment domain family member 10)
- CASKIN2 (CASK interacting protein 2)
- CASP6 (caspase 6)
- CBLIF (cobalamin binding intrinsic factor)
- CCN2 (cellular communication network factor 2)
- CD33 (CD33 molecule)
- CD47 (CD47 molecule)
- CD81 (CD81 molecule)
- CDR1 (cerebellar degeneration related 1)
- CEP164 (centrosomal protein 164)
- CEP97 (centrosomal protein 97)
- CGGBP1 (CGG triplet repeat binding protein 1)
- CHN2 (chimerin 2)
- CLN3 (CLN3 lysosomal/endosomal transmembrane protein, battenin)
- CRY2 (cryptochrome circadian regulator 2)
- CRYGC (crystallin gamma C)
- CT62 (cancer/testis associated 62)
- DDX3X (DEAD-box helicase 3 X-linked)
- DHX38 (DEAH-box helicase 38)
- DLEC1 (DLEC1 cilia and flagella associated protein)
- DNAJC16 (DnaJ heat shock protein family (Hsp40) member C16)
- DTL (denticleless E3 ubiquitin protein ligase adapter)
- EBNA1BP2 (EBNA1 binding protein 2)
- EDA (ectodysplasin A)
- EP300 (EP300 lysine acetyltransferase)
- ERGIC3 (ERGIC and golgi 3)
- EYA2 (EYA transcriptional coactivator and phosphatase 2)
- GP2 (glycoprotein 2)
- H3C8 (H3 clustered histone 8)
- HNRNPA3 (heterogeneous nuclear ribonucleoprotein A3)
- HSF4 (heat shock transcription factor 4)
- HSPH1 (heat shock protein family H (Hsp110) member 1)
- IGHM (immunoglobulin heavy constant mu)
- INVS (inversin)
- ITPR2 (inositol 1,4,5-trisphosphate receptor type 2)
- KAZALD1 (Kazal type serine peptidase inhibitor domain 1)
- KCND3 (potassium voltage-gated channel subfamily D member 3)
- LINC01565 (long independently transcribed non-coding RNA 1565)
- LOC100170939
- MAPRE3 (microtubule associated protein RP/EB family member 3)
- MELK (maternal embryonic leucine zipper kinase)
- METTL4 (methyltransferase 4, N6-adenosine)
- MISP (mitotic spindle positioning)
- NOC2L (NOC2 like nucleolar associated transcriptional repressor)
- NXT1 (nuclear transport factor 2 like export factor 1)
- OPLAH (5-oxoprolinase, ATP-hydrolysing)
- PMAIP1 (phorbol-12-myristate-13-acetate-induced protein 1)
- PMM2 (phosphomannomutase 2)
- POLD4 (DNA polymerase delta 4, accessory subunit)
- PRAMEF11 (PRAME family member 11)
- PTK2B (protein tyrosine kinase 2 beta)
- RMC1 (regulator of MON1-CCZ1)
- RPAP1 (RNA polymerase II associated protein 1)
- RRN3 (RNA polymerase I transcription factor RRN3)
- SMC1A (structural maintenance of chromosomes 1A)
- SYNGR3 (synaptogyrin 3)
- TFDP1 (transcription factor Dp-1)
- TRIO (trio Rho guanine nucleotide exchange factor)
- ZNF287 (zinc finger protein 287)

Down-regulated or lower (67):
NRG1 DPYD CDKL3 RAB11B ASS1 TSPAN3 EIF3M BUB1 KLK13 SYK CERS4 ZNF768 ARID5B ALDH3B1 WWC2 FBXL12 BCR CDC14B CDKN2D GABBR2 DDX28 APOOL COL8A1 CACNG5 MARS1
C2CD5 NQO2 JMJD7 NOTCH1 THAP11 AMACR CHRNA5 BRD3OS MROH9 EPHA3 APMAP ADCY2 XBP1 MPP3 COPZ2 CREBBP HLA-DRA ATXN10 HHLA1 APBB2 AP3D1 AKT1 CMAS PRSS23 CACNG4
ADSL APBB1 AGL ACOX1 ENPP1 RGS9 HAUS7 ZNF10 ATXN2L GPD2 CMKLR1 KIAA0753 ADH5 BCLAF1 DEFB1 ITPKC RREB1
